Organism: Homo sapiens
Source: Enrichr library Gene Perturbations from GEO
Set type: genes differentially expressed after knockdown, knockout, mutation or overexpression of the named gene
Resource: http://www.ncbi.nlm.nih.gov/geo/

Up-regulated or higher (377):
SERTAD1, C1orf162, ADPRM, SAT2, KLF4, VTRNA2-1, ZSWIM8, CTSA, CHD2, DPP3, ZNF721, STAT5A, TMEM101, DHDH, KDM6A, ZSCAN21, CHRNA10, SNORA22, C19orf25, VTRNA1-2, NPIPB5, RNA5S9, MED10, ADM5, FOXD4L3,
ARMC7, CYP1A1, GANAB, EPB41L4A-AS1, ZNF816, RNU1-3, SNORD3D, NXF1, TPRG1L, RHBDD3, PRKAB1, SFTA1P, EIF4A2, INPP5E, TAF13, CDKN2AIP, NEU1, AHSA1, SNHG17, GCC1, EIF3D, RRN3, CH25H, ARL9, ILF3,
CLPX, RNY5, STING1, WDR62, FGF18, DOHH, TAF7, RRAGC, PPP1R27, MYDGF, EID2, RHBDD2, SNORA17A, GAGE12C, AIFM2, ICAM1, YRDC, AKAP8, ZNF335, WDR81, PRPF3, ANGPTL4, ALPP, IFI6, ZNF202,
SNIP1, SOX15, KDM3A, RSRC2, CCNL1, SNHG7, EGR1, LOC729603, CPT1B, POLR2D, CCL26, ADPRS, FASTKD5, RNF44, UFC1, LYG1, SNHG1, TNFSF9, OASL, SLC22A14, EID3, NOCT, SOD2, CYB5D1, ZP3,
MAL2, LOC613037, TRAFD1, SIRT7, SNORA65, TBC1D15, RDH13, RSL1D1, LOC284023, RNU5A-1, TMEM88, PIGW, CMTR2, RNVU1-7, FOXD4L1, SLC25A38, SAMD9, ZNF844, GNRH1, DNAJC25, EPC1, BRD8, TBC1D20, FERMT3, RNF31,
TENT5A, VTRNA1-1, ZNF823, CHERP, SNORD3A, PITHD1, ZNF350, NFRKB, ZNF177, ISG15, ZNF426, VPS18, SNRNP200, SLC41A1, RNU4-1, CEL, LTBR, SUPT5H, AAR2, RNA18S5, SURF6, TBC1D17, ZNF296, ZNF558, USP36,
CRYGS, RMND5A, CCN1, SNHG12, SPANXD, GBP4, DHX38, AKAP8L, ZNF615, GCNA, ZNF34, DDIT3, ACTA1, PATL1, SESN2, TIMM44, EIF3I, FNBP4, SNAPC4, C3orf62, BNIP1, OVGP1, RPL13A, SLU7, ZNF761,
PPM1D, EIF1, SAT1, UCA1, PTRH2, SNORD139, ALDOC, FEM1B, NOLC1, EIF2S2, HAMP, LTO1, GPR83, TRIP11, ZC3HAV1, PDCD2L, TNFSF10, SLC25A34, AIRIM, TXNL4B, ZBTB17, ZNF317, SIK1, HSPA1B, RECQL4,
ZNFX1, ZFP82, CWC25, COQ8A, CRTC2, TSPYL2, KRT34, FOXD4, PUS3, CEMIP, INO80, SPANXC, PYGM, RHEBL1, CFAP251, GPN1, KLHL18, AP4B1, RELB, RNU4-2, ALS2, ZRSR2, DDAH2, PDRG1, USPL1,
CSRNP1, IFIT1, CCN3, SNORA64, DHX58, AAMP, ZNF692, ISG20, LSG1, CBLL1, AGAP6, PLAAT4, ZNF473, VPS11, ERP29, LAT, SPTY2D1, OLR1, B3GALT4, CHD5, PLAC8L1, RND3, SLC39A1, GDF9, ZNF143,
FLJ42627, GADD45A, RASSF1, HELZ2, AMH, VWCE, GTF2B, CBX4, SGSH, CRY2, SPANXA2, TXNIP, TRMT1, GADD45B, RNU6ATAC, ARPC1B, FXR2, TRMT61A, SNORA71A, GUSBP5, SNORD14B, GLA, ARIH2OS, AMPD1, GPRC5A,
MRPL49, IL1B, RBM27, NIFK, TMEM106A, DLST, CLK4, IFITM3, CFB, MAGT1, ABL2, TWF2, RLF, LSMEM1, AURKAP1, BRF2, CPT1C, SUPV3L1, ZFAS1, PIM2, CARD9, BRD2, NUP214, CLP1, SNORD3C,
RASD1, RGS2, CDK5R1, PLD6, PPP1R15A, WNK4, HSD11B1L, ABITRAM, MCOLN1, IL6, PNP, ZNF574, SH3BP5L, APOE, ALDH1A3, DAPK3, NAXD, HERC5, TMEM79, ATP2B1-AS1, IFFO1, RNVU1-18, DUSP1, RIOK3, ASGR1,
HSPA9, CLASRP, PNLDC1, ADAT3, ORC1, TRA2A, SLC7A6OS, TFAM, TOR3A, TNFRSF10D, PCF11, SAP18, DDIAS, UPF1, ELOF1, ELMO3, MAP1LC3B, DEDD2, COX19, CCL2, GUCA2A, SLC3A2, IFIT2, KCTD2, IFIT3,
IFI44, GPATCH3, IFIH1, ZNF614, RN7SK, SNORA7B, SPR, ATL3, RMRP, BEX2, DDX51, LAT2, SNORD33, ASNS, KMT2B, CLIP3, SNORD10, POMZP3, ARL16, CLDN15, IGFBP6, FBXW9, SNHG15, C9orf152, TNFAIP3,
USP39, GABARAPL1

Down-regulated or lower (223):
ABCB7, ADGRF5, AIDA, AK6, ALCAM, AMY1C, ANTXR2, AP3B1, ARHGAP22, ARHGAP39, ATF6, ATG7, ATXN1, AVEN, BACE2, BCL2L1, BICRAL, CAP2, CAPN2, CCDC92, CCDC9B, CDC14B, CDH4, CDK19, CDKN3,
CENPK, CENPW, CEP43, CGNL1, CHCHD3, CHIC2, CHLSN, CLEC16A, CLIC6, CMC1, CMSS1, CMTM8, COG5, COL13A1, COMMD1, COMMD10, CRIM1, CSK, CTDSPL, CTNNA1, CTNNAL1, CUEDC1, CWC27, DCBLD2, DENND11,
DEPDC1B, DLGAP5, DOCK1, DPY19L4, E2F3, EHF, EIF2B3, ELOVL6, EMP1, ETV6, EVI5L, EVL, EXOC2, FAF1, FANCI, FARS2, FAT1, FCHSD2, FHOD3, FKBP1A, FKBP3, FLG, FOXQ1, GATB, GFM1,
GLRB, GMDS, GNAQ, GNG12, GPR68, HADH, HDAC4, HIF1A, HLA-DPA1, HLA-DRB3, HPCAL1, HSD17B12, IGF2BP2, IL1RAPL1, INO80C, INPP4B, INTS8, IRS1, ITGB3BP, JADE2, LAMB1, LMBR1, LPP, LRIG1, LYRM1,
MAMLD1, MANCR, MARCHF4, MAST2, MBP, MCUB, MICU2, MID1IP1, MIS18BP1, MND1, MPRIP, MRPL1, MRPL52, MRPS28, MSRA, MSRB2, MVB12A, MXD3, MYH10, MYO10, NCEH1, NDUFAF2, NFIB, NFIX, NINJ2,
NME7, NMU, NOG, NSMCE4A, NUCKS1, ODAPH, OSBPL10, PARVA, PBX3, PDE7B, PDGFC, PDXK, PFAS, PHF21A, PIGU, PJA2, PLGRKT, PLXNA1, PMM1, PNPO, POLR3GL, PPM1F, PPME1, PPP2R2D, PRKCA,
PRORP, PTMA, PTPN11, PTPRG, RAB11FIP3, RAC2, RAI14, RBPJ, RBX1, RFTN1, RNASEH2B, RPL39L, RRAS2, RWDD4, RXYLT1, SAA2, SCARNA14, SEPTIN9, SH3D19, SH3GL1, SH3PXD2A, SIK3, SLC2A1, SLC7A1, SLC7A6,
SMARCA1, SMCO4, SMYD3, SNORA12, SNORA79, SNORD13, SNX7, SPC25, SPRED1, STRBP, STX8, SUCLG2, SUSD3, TACSTD2, TAF6, TBL1X, TERC, TGFA, TIGD5, TMEM14B, TOX2, TRAM2, TRIM2, TSPAN5, TSPAN9,
TXNDC5, UBE2E1, UBE2E2, UBE2J1, UBE2Q2, UCP2, UFSP2, UQCC2, UQCRC2, UTP14C, VAMP4, VAMP7, VKORC1L1, WDR70, WSB2, XXYLT1, YY1, ZCCHC7, ZDHHC14, ZFP36L1, ZMIZ1, ZNF148, ZNF185

Gene list: MTDH KD human GSE59057 sample 2955
Study: GSE59057
